CPC001 HA1E 6H-ntncb hydrochloride-10.0
Homo sapiens, Enrichr library LINCS L1000 Chem Pert

Set type: genes differentially expressed after treatment with a drug or compound
Resource: https://clue.io/

Up-regulated or higher (53):
AGL, AKIRIN2-AS1, ALDH3B1, ALOX5AP, AMOT, ANAPC5, ANKRD12, ARHGAP28, BATF, CA12, CACNA1D, CAPN10, CBFA2T2, CCKAR, CD81, CIZ1, CLASP2, CLCN7, CLPX, CLTA, COCH, CRBN, CYP2E1, DLGAP4, DPT,
DSG2, ELP4, EP300, EPHA3, ERG28, FERMT2, FGFR1, FN1, FOXG1, FOXM1, FRS2, FZD9, GAR1, HAVCR1, HERC5, IGHM, KLHL9, KRT4, MOG, NAXD, NOTCH1, NR0B1, P2RY13, PRDM5, PRPF18,
PRY, PTK2B, UTP25

Down-regulated or lower (37):
- HLA-DMA (major histocompatibility complex, class II, DM alpha)
- FCMR (Fc mu receptor)
- CTNND1 (catenin delta 1)
- CYP51A1 (cytochrome P450 family 51 subfamily A member 1)
- NMT1 (N-myristoyltransferase 1)
- ANO1 (anoctamin 1)
- GOLGA1 (golgin A1)
- CALM1 (calmodulin 1)
- DLX2 (distal-less homeobox 2)
- COQ4 (coenzyme Q4)
- EHD1 (EH domain containing 1)
- GORASP2 (golgi reassembly stacking protein 2)
- GOLPH3 (golgi phosphoprotein 3)
- CHL1 (cell adhesion molecule L1 like)
- FMO2 (flavin containing dimethylaniline monoxygenase 2)
- OPLAH (5-oxoprolinase, ATP-hydrolysing)
- ARID5B (AT-rich interaction domain 5B)
- REX1BD (required for excision 1-B domain containing)
- LINC01565 (long independently transcribed non-coding RNA 1565)
- ICAM1 (intercellular adhesion molecule 1)
- ANO2 (anoctamin 2)
- URI1 (URI1 prefoldin like chaperone)
- TNIP1 (TNFAIP3 interacting protein 1)
- PTPN1 (protein tyrosine phosphatase non-receptor type 1)
- TSKU (tsukushi, small leucine rich proteoglycan)
- ACTL8 (actin like 8)
- RGS2 (regulator of G protein signaling 2)
- CORIN (corin, serine peptidase)
- ARFRP1 (ARF related protein 1)
- CA6 (carbonic anhydrase 6)
- SYK (spleen associated tyrosine kinase)
- XBP1 (X-box binding protein 1)
- RBPMS (RNA binding protein, mRNA processing factor)
- ELOC (elongin C)
- CSNK1A1 (casein kinase 1 alpha 1)
- CHI3L1 (chitinase 3 like 1)
- CEACAM5 (CEA cell adhesion molecule 5)
